Organism: Homo sapiens
Source: Enrichr library LINCS L1000 Chem Pert Consensus Sigs
Set type: genes differentially expressed after treatment with a drug or compound
Resource: https://maayanlab.cloud/sigcom-lincs/#/Download

Up-regulated or higher (249):
AASDHPPT, ACSL3, ACSS3, ACTG2, ADA2, ADAM9, ADGRE5, AGR2, AKR1B1, AMIGO2, AMPD3, ANK3, APIP, ARHGAP22, ARHGEF6, ASNS, ASPH, ATP2A3, ATP2B1, AXL, BTBD3, BUD23, C1QB, C1R, C2CD2,
CA12, CAPN1, CAVIN1, CCDC69, CCL19, CD163, CD320, CD4, CD40, CD44, CD55, CD59, CD7, CD82, CDV3, CFH, CHAC1, CHPT1, CITED2, CLDN10, CNOT3, CNR1, COL6A1, CP, CPM,
CPVL, CREB3L1, CRK, CST1, CTSC, CTSD, CTSS, CXCL1, CXCL10, CXCL11, CXCL2, CXCL3, CXCL8, CXCL9, CYB5R1, CYP4B1, CYTL1, DACT1, DDX3Y, DEGS1, DHRS2, DLC1, DLK1, DSE, DUSP5,
E2F2, EFHC2, EHD3, EIF1AY, EMP3, EPS8, FAM86B1, FBXL12, FOXF2, FST, FTH1, G3BP1, G6PD, GAS6, GNAI1, GNAS, GPNMB, GPRASP1, GREM1, GSPT2, GSTT1, GULP1, HEATR1, HK2, HMOX1,
HNMT, HOXB2, HOXB6, HOXC10, HSPA8, IARS2, IDO1, IFITM1, IFITM3, IFRD2, IGFBP2, IKBKE, IKZF1, IL6R, IL7R, INAVA, IPO13, ITGA8, ITM2A, JAM3, JCHAIN, KDM5D, KLF13, KRT19, KYNU,
L1CAM, LARP1, LGALS3BP, LHFPL2, LPAR1, LPAR6, LSP1, LY96, MAGEA12, MAGEA3, MAGEA6, MAN1C1, MAP1A, MBP, MFAP5, MNAT1, MTHFD2L, MUC5B, MYC, MYLK, NANOG, NAPA, NAV3, NID2, NME6,
NVL, OSBPL3, P2RX5, PCOLCE, PDGFC, PDGFRA, PEG10, PIP, PLAAT4, PLAT, PLEKHF2, PLEKHM1, POLR2L, POU2AF1, PPID, PPP1R14B, PRKCSH, PTP4A2, PTPN13, PTPRZ1, PVALB, PYCR1, QPRT, RAB11FIP2, RAB9A,
RBM3, RECK, RHOH, RRS1, RTN3, S100A11, S100A2, SCAF11, SEMA3A, SEMA3C, SGCB, SGCE, SIX1, SLC20A1, SLC25A6, SLC38A1, SLC38A6, SLC39A8, SLC7A11, SLC7A5, SOCS2, SOD2, SORL1, SOWAHC, SPATA20,
SPRY1, SPRY2, SRM, SRPRA, SRPX, SSBP2, STAP1, STAP2, STC1, STUB1, SUSD6, TBC1D4, TCFL5, TFAP2C, TFPI, TFPI2, TGDS, TIMM22, TM9SF3, TMEM158, TMEM243, TMEM87A, TNC, TNFAIP2, TNFRSF11B,
TNFRSF25, TNIP1, TOB1, TPCN1, TPD52L2, TRAPPC4, TSPAN4, TSPAN8, TUBA4A, TXN, TXNIP, UCP2, UFM1, VAMP1, VAV3, VEGFC, VPS13C, WNT5A, YWHAB, ZBTB16, ZNF217, ZNF329, ZNF586, ZNF91

Down-regulated or lower (248):
A1CF, A2M, AADAC, ABAT, ABHD4, ABHD6, ABLIM1, ACADM, ACKR3, ACSL1, ADGRG6, AGT, AHCYL1, AKR1C3, ALCAM, ALDH1A2, ALDH1A3, ALDH5A1, ALDOB, ANPEP, ANXA13, ANXA2, ANXA5, APOA1, APOA2,
APOB, APOC2, APOC3, AQP1, ARAP2, ARF3, ARHGDIB, ARHGEF3, ASCL1, ATXN1, B4GALT5, BEX1, BGN, CA2, CACNA2D2, CALD1, CAMK2N1, CAPN2, CARHSP1, CARMIL1, CAST, CAV1, CAV2, CAVIN2, CBFB,
CCNB1, CD200, CD93, CDH5, CDK14, CDKN1A, CDKN2C, CEACAM1, CEACAM6, CFI, CHD9, CHST15, CHSY1, CIAO3, CLIC3, CNN3, COQ8A, CPE, CTNNA2, CTSH, CUX2, CX3CR1, CYB5A, DACH1, DDC,
DEFA5, DEFA6, DHX40, DNAJB6, EAF2, ECHDC2, EMCN, EMP2, ENOPH1, ENPEP, ENPP4, EPHB2, ERG, F12, F5, FABP4, FASTKD5, FGB, FGFR3, FMO1, FNBP1L, FNDC3B, FZD5, GABARAPL2, GATA6,
GATM, GBA3, GIPC2, GJA1, GLO1, GRIA2, GUCY1A1, HAT1, HGD, HMGCS1, HMGCS2, HOXA10, HP, HPD, HSPA6, HYAL1, ID2, ID4, IDH2, IFI27, IL17RB, IL1RN, ISG15, ITGB1BP1, JUND,
KIAA0753, KIF20A, KLK10, KLK6, KLK7, KRT6A, LEPR, LGALS1, LLGL2, LMO3, LYST, MALL, MAN1A1, MAP7, MARCKSL1, MCCC1, MDM2, MGST3, MN1, MSLN, MSX1, MTTP, MTUS1, MYCN, MYH10,
MYRF, NCF2, NDRG1, NDRG4, NEDD9, NFAT5, NMB, NMI, NNMT, NPY, NR3C1, NRGN, OLFM4, OPHN1, ORM1, PAGE4, PCK1, PCP4, PCTP, PDZK1, PEA15, PFKFB3, PGAM1, PGC, PLA2G2A,
PLCB1, PLEKHA1, PLOD2, PLSCR4, PNMA2, PON2, POSTN, POU4F1, PPL, PRAME, PRKCH, PTGER3, PTH2R, RAB40B, RAD51AP1, RARRES1, RCAN1, REG1A, REG1B, REG3A, RHOB, RND1, RNF167, RNF19A, RTL8C,
RUFY3, SCAMP1, SCD, SCD5, SCG2, SEC14L2, SERPINA1, SERPINB4, SERPINB5, SERPINB9, SHTN1, SLC15A2, SLC16A1, SLC2A5, SLC5A1, SMAD6, SNAP25, SOX9, SPARCL1, SPATS2L, SPINK2, SPOCK1, SPP1, SPRR1B, SRC,
SRGN, ST6GAL1, STEAP1, STX7, TACSTD2, TCF7L2, TERF2, TFF1, TGFBR2, TM4SF4, TNS1, TSPAN3, TSPYL5, TUBB2A, TUBB6, TYROBP, UGT2B28, USH1C, UTRN, VAMP8, VTN, WSB2, XPO7

Gene list: Simeprevir
